Organism: Homo sapiens
Source: Harmonizome dataset LINCS L1000 CMAP Signatures of Differentially Expressed Genes for Small Molecules
Set type: small molecule perturbation
Association: gene-small molecule associations by differential expression of gene following small molecule perturbation
Measurement: gene expression by L1000 assay

Increased expression (83):
1060P11.3 ADIRF AHCY ALDH5A1 ASCL1 ATP5MC2 CBLB CCNB1IP1 CCND2 CCNG1 CDKN1A CITED2 CYFIP2 DAPK1 DDB2 DLK1 DNAJB6 EFEMP1 EIF2S3 EIF4B EPS8L2 ERBB2 FAM117A FAM171A1 FAS
FDXR FOXO1 FXR1 GATA2 GDPD5 GJA1 GLUL GM2A GMPR HSP90B1 HSPA4L HSPB1 HSPH1 LETMD1 MATN2 MDM2 MN1 MYH10 MYLIP NEFH NME5 NUPR1 NXN OSBPL9 PBXIP1
PDGFC PFKM PLAGL1 PLCB4 PLTP PROM1 PTGIS QPRT RBP4 RCN1 RETREG1 RPL28 RPL31 RPS27L SERPINH1 SIRT3 SLC25A36 SLC2A3 SLC39A14 SLPI SNHG32 SNX6 SOX4 STOM SULT1A1
TNFRSF10B TOX TP53 TRIM22 UFM1 WFS1 YPEL5 ZMAT3

Decreased expression (162):
CCNF, RIN2, PHLDA1, AREG, TRD, NRGN, FOSL1, CXCL8, GRIA2, WWTR1, COL9A3, MCL1, SERPINE2, HLA-DPA1, COL4A2, TLR4, MMD, ATXN1, NPAS2, DUSP4, S100B, CDH11, MYBL2, IER2, PEA15,
STX1A, MS4A1, FEN1, SYNM, CXCL1, ATAD2, DTL, L1CAM, ARL4C, CDKN3, FABP7, POLE2, APOBEC3B, MYBL1, GATM, AURKB, VSNL1, PCSK1, FGF13, KYNU, SERTAD2, CEMIP, CD74, LIF, COL13A1,
CCNE2, PHLDA2, GATA3, CCND1, IER3, PLAT, DUSP6, ASPN, EMP1, CRIP2, YWHAH, RNF128, MEF2C, SNAI2, NUSAP1, ZWINT, TRIM9, IGFBP3, THBS2, TNC, ALDH1A3, EGR3, ATP1A1, TK1, OIP5,
SERPINA3, TNFRSF21, TMEM158, FCMR, HMGA2, C1QTNF3, NRP1, UPP1, ASPH, EXOSC4, AKR1C3, LPCAT1, MMP1, IRS2, IGHM, PDGFRA, CCND3, MGP, SH2B3, APOLD1, STK17A, FOXM1, MAFF, TSPAN8, PRRX1,
CDK2, ETV1, COL6A1, EREG, CDCA4, SCGB2A2, TM4SF1, CDK14, SOX9, MGLL, SPRED2, MLPH, HLA-DRA, SPRY2, SRPX, CAMK2N1, ELK3, HLA-DMA, GAS7, CENPU, CEMIP2, TRIB2, BCAR3, SLC20A1, GABBR2,
PTPN12, QPCT, AGTR1, INHBA, HPCAL1, DUSP5, BAMBI, RRM2, GINS2, OSBPL10, DOCK4, TGFA, ETV5, NES, ADAM19, PHC2, LMCD1, LRRC15, TIPARP, TFAP2B, FZD7, CDC25A, RFC2, EDNRB, MCM4,
COL6A2, PPARG, JAG1, MCM5, SPRY4, PEG10, SLC43A3, EFHD2, LGALS3, PLAU, CDC6, ASF1B

Gene set: BRD-A19500257_geldanamycin_A375_24_h_0.12_um
